Organism: Homo sapiens
Source: Enrichr library LINCS L1000 Chem Pert
Set type: genes differentially expressed after treatment with a drug or compound
Resource: https://clue.io/

Up-regulated or higher (140):
IGFBP3, DKK3, PLBD1, TP53, LEPROT, HLA-DPA1, AMIGO2, DUSP1, TRAM2, PLEKHA5, MVP, GM2A, HLA-DRA, TAGLN, CD59, MFGE8, ACTN1, AIF1, DACT1, IFI27, TPP1, SPTLC2, ECHDC2, RNASET2, GNPTAB,
ABHD4, PLPP3, TGFB1I1, LXN, ID3, NIPSNAP1, SERPINB9, CDH3, KRT8, QPRT, ABCA1, COL1A1, CTSB, GOLGA8B, TRIM22, SPATA20, C1orf54, PALLD, OPTN, GAS6, ZSCAN18, BST2, SPINK2, ISG15, LGALS3,
TCEAL4, ORAI3, SNAP23, VCL, ERBB2, NUAK1, QPCT, SGK1, SHFL, PIEZO2, CCDC92, NUPR1, TACSTD2, TNFSF10, THBS1, GADD45B, SOD2, RFTN1, PAWR, MYL9, CTSZ, GSN, MGLL, IFI6, TNFSF4,
IFITM2, GRN, TPM1, EDN3, SMPDL3A, MME, ITGAV, HLA-B, TRAPPC6A, PYCARD, ANXA1, CREG1, TNFAIP2, LMOD1, MAF, FBLN1, LAMP2, CD46, IGF1R, TPM2, F13A1, ACTG2, TARP, TPST2, HSPB8,
ABCG2, FXYD3, GPNMB, ZNF302, SQSTM1, EFEMP1, PTGIS, DRAM1, ETHE1, SLC2A10, ACTA2, KRT18, GPR137B, HEG1, VAT1, PKIG, RABAC1, VNN1, MID1, SH3BGRL, ST6GALNAC2, ADA2, ADRB2, ZNF589, PAPSS2,
MXRA5, SAT1, CCN1, TFPI, ITM2B, CSRP1, CYP27A1, IFITM1, ANXA4, COL3A1, CNN1, ESR1, OSR2, WNT5A, NDN

Down-regulated or lower (120):
AKR1C2, AKR1C3, APOBEC3B, AREG, ASPH, ASPM, ATAD2, AURKA, AURKB, BIRC5, BUB1, CCNA2, CCNB1, CCNB2, CCNF, CD320, CD36, CDC20, CDCA3, CDCA8, CDK1, CDKN3, CENPA, CENPE, CENPF,
CEP55, CHEK2, CIT, CKAP2, CKS1B, CKS2, CRIP2, CSE1L, DBF4, DCK, DCLK1, DDX39A, DEPDC1, DLGAP5, ENO1, EPCAM, EZH2, FASN, FEN1, FOXM1, GATA3, GRIA2, GTSE1, H2AX, H4C3,
HJURP, HMGB1, HMGB2, HMMR, HSPD1, HSPH1, ILF2, ITGB1BP1, KCNS3, KIF14, KIF20A, KIF23, KIF4A, KPNA2, LBR, LSM4, LTF, MAD2L1, MAP4K4, MELK, MKI67, MMP1, MMP3, NCAPG, NCAPH,
NDC80, NEK2, NRP1, NSD2, NUSAP1, ODC1, PARP2, PBK, PIMREG, PLK1, PRC1, PRSS3, RACGAP1, RAD21, RGS2, RPA3, RRM1, RRM2, SMC4, SNRPD1, SPC25, SRM, STEAP1, STX1A, TACC3,
TGFBR2, TMPO, TNC, TOP2A, TPSAB1, TPSB2, TPX2, TRA2B, TRIP13, TTK, TUBA4A, UAP1, UBE2C, UBE2S, UCHL1, USP13, VARS1, VRK1, YKT6, ZWINT

Gene set: LJP006 HME1 24H-WZ-4-145-1.11
